# Pathogenic bavm likely known variants, PMC6161649 (Table1)

Organism: Homo sapiens
Source: Enrichr library Table Mining of CRISPR Studies
Set type: hits from tables of published CRISPR screens

Genes (12):
PREX2 ZFYVE16 MAP4K4 TIMP3 IL17RD PITPNM3 ENG LEMD3 EGFR SCUBE2 SARS1 CDH2

Study: PMC6161649
